Organism: Rattus norvegicus
Source: Enrichr library DrugMatrix
Set type: genes differentially expressed in rat or human cells and tissues after a compound
Resource: https://ntp.niehs.nih.gov/drugmatrix/

Up-regulated or higher (303):
Acadm, Cd74, Gnmt, Avpr1a, Cnppd1, RGD1561181, Rsl1d1, Map2k5, Herpud1, Snx5, Akr7a3, Il6r, RT1-Da, Cdo1, Popdc2, Rps10, Zc3h15-ps3, Cstb, Rps8, Cyp7a1, Psma5, Sorbs2, RGD1564906, Mrpl17, Dnaja2,
Atp5f1a, Banf1, Qprt, Hnrnpk, C1qbp, Acads, Nob1, Phb2, Mapk6, Rnf8, Ephx2, Ube2g2, Luc7l2, Wdr12, Glod5, Tnf, Clic2, Cavin3, Glyatl2, Hp, Pecr, Klf9, Cldn3, Ndufa5, Rps15,
Cpt1a, Pttg1ip, Spp2, Tceal8, Pdia5, Pabir1, Eci3, Emc3, UGT1A6, Pkdcc, Atp5po, Cyp2c6, Srsf11, Nr1h4, Mrpl41, Gbe1, Cdc42ep4, Aldh6a1, Timm23, Slc2a2, Fam98a, Mrpl28, Dapk1, Alb, Tbca,
Dpyd, Cisd1, Rps6, Fth1, Vdac2, Acox2, St3gal6, Cul3, Acsl4, Hspe1, Ctsf, Dohh, Icam1, Rab5if, Cdc50a, Mrps35, Sparc, Psme1, Pcbp1, Eif2s2, Gck, Ahcy, Tsku, Naxd, Uso1,
Cfap20, Nudt4, Acsl1, Tmed9, Ppcs, Srsf5, Ywhah, Tmem256, Nupr1, Psmb10, Psmb3, Ifrd1, Apoa5, Mpc1, Atp5mc3, Pxmp2, Tars1, Zfp354a, Decr1, Uqcrh, Palm2akap2, Col4a1, HIAT1, Isca2, Apcs,
Grn, Mrpl43, Bag3, RGD1563521, S100a16, Arl8b, C18h18orf32, Psma6, Pgam1, Chmp5, Rhog, Rps11, Txn1, Cdkn1a, Ppp1r3c, Uba2, Gsta2, Hmgcr, Psmd2, Sub1, Nlgn2, Selenop, Dnajb9, Sephs2, Cox7b,
Enc1, Cd302, Araf, Ubl3, Rps17, Amacr, Tmem50a, Selenow, Fcna, Eif2b4, Sert1, Selenof, Akr1d1, Mif, Gsta3, Mgat3, Dynlt3, Rbp1, Rcl1, C1qa, Lipc, Akap4, Rpl12, Retsat, Itih3,
Atp6v0b, LOC120101643, Hspa8, Rab17, Smim14, Ywhag, Mrpl16, Erlin1, Slc38a2, Itm2c, Calm2, Hadh, Rpl10, Mrpl9, Scarb1, Rps3a, Upb1, Rapgef5, Pah, Rbm10, Ctsl, Mfsd2a, Rps20, Akr1c14, Tsc22d3,
Clk4, Nedd8, Dlat, Nop9, Minpp1, Klkb1, Grpel1, Eef1b2, Srd5a2, Chka, Aif1, Rpl35a, Lars1, Snw1, Atp5f1d, Papolb, Hspb8, Prlr, Pgcka1, Ctsh, Rps19, Atp1b1, Fmo3, Arf4, Btf3,
Eif5, Pemt, Gclc, Mmp2, Tacr1, Kdelr2, Tgoln2, Urod, Prdx1, Rpl39, Ccdc80, Gnpnat1, Smad5, Fmo5, Kcnt1, Gars1, Dgat2, Atp5f1c, Polg2, Gstp1, Tceal9, Hprt1, Ndufb11, Marchf6, Nifk,
Mat1a, Retreg1, Ran, Slc27a2, Sars1, Pnpla2, Rbbp7, Bzw1, Ibsp, Serpina3n, Uqcrc2, Ccl6, Clpx, Bckdhb, Adora3, Rdh16, Ephx1, Rbis, Stat3, Apoa1, Sult2a1, Kmt2b, Eif2s1, Atp6ap2, Serpina10,
Sds, Pdlim1, Ghdc, Rarb, Lage3, Zfand6, Cth, Adprs, Hmga2, Rpsa, Ppa1, Gstt3, Ccl22, Rpl32, Pcsk7, Lurap1l, Dpp4, Sypl1, Ivns1abp, Inhbe, Ndufs2, Ube2b, Ugdh, Pfkfb1, Aox1,
Tmed7, Etfb, LOC679725

Down-regulated or lower (297):
A2m, Abcb11, Abcc2, Abcc6, Abhd14b, Abhd17c, Acaa1b, Acaa2, Acaca, Acadvl, Acly, Acox1, Acp2, Adamtsl4, Adipor2, Adtrp, Agxt2, Ak3, Akr1a1, Alad, Aldh3a2, Ang, Anp32a, Apoe, Arap1,
Atp5mf, Atrn, Azgp1, Baat, Bhlhe40, Bri3, Bsg, C13h1orf115, C1s, C3, C4bpa, C4bpb, C9, Ca3, Canx, Cbs, Ccdc126, Ccdc47, Cdh1, Cdip1, Ceacam1, Ces1e, CES5, Cideb, Cisd3,
Clp1, Coa5, Comt, Copb2, Cops9, Copz1, Cp, Cpb2, Cpd, Creg1, Crot, Csad, Csrp1, Ctdsp1, Ctsc, Cuta, Cxcl12, Cyb5a, Cyp1a2, Cyp2a2, Cyp2c11, Cyp2c22, Cyp2e1, Cyp2f4, Cyp3a18,
Cyp3a23-3a1, Dab2ip, Dcxr, Ddx6, Depp1, Dhrs1, Dhrs3, Dhtkd1, Dio1, Dlc1, Dmac1, Dmgdh, Dnajc3, Dpys, Dusp2, Ebp, Echdc1, Echs1, Eef2, Ehhadh, Ei24, Enpp2, Esd, F10, Fabp1,
Fabp7, Fads1, Fahd1, Fasn, Fbp1, Fbxo9, Fetub, Fmo1, Fos, Foxa2, Ftcd, Furin, G0s2, G6pc1, Gamt, Gc, Gda, Gjb1, Gne, Gpr21, Grhpr, Gstm1, Hal, Hao2, Hectd1,
Helz2, Hhex, Hmgcs1, Hnrnpm, Hoga1, Hpn, Hrg, Hsbp1, Hsd17b2, HSD3B, Hspa5, Ier2, Insig2, Jun, Kank1, Kcna2, Khk, Kynu, Larp4b, Lcat, Ldha, Ldhal1, Ldlr, Lman1, LOC100125365,
LOC120102456, LOC685548, Lrp1, Lsr, Lyve1, Med1, Mims1, Mpst, Mrfap1, Mrps16, Mrps5, Msmo1, Mst1, Mtarc1, Myh9, Ndufa3, Ndufb10, Ndufs7, Nedd4, Net1, Nfe2l2, Nfib, Nherf1, Nit1, Nit2,
Nme3, Nnt, Notch2, Npc2, Nr2f2, Nr3c1, Nrep, Nsdhl, Oaf, Olr59, Orm1, Osgin1, P4hb, Pck1, Pdia4, Pgap6, Pgk1, Pgls, Pgrmc1, Pgrmc2, Phlda3, Pigu, Pklr, Plbd2, Plekhb1,
Plg, Plk2, Pnrc1, Pon1, Ppdpf, Ppp2r1b, Prelid1, Prkd3, Proc, Prph, Psma1, Psma4, Psmg1, Ptgr1, Pyroxd2, R3hdm2, Rab29, Rad23b, Rarres2, Rbpms2, Rcbtb2, Rdh5, Rdh7, Reep6, RGD1309362,
RGD1565889, Rida, Rnase4, Rnf10, Rnls, Rpl23, Rpl6, Rrp7a, Sc5d, Scp2, Sdf2l1, Sec63, Selenbp1, Selenoi, Serpina11, Serpina3c, Serpina3m, Serpind1, Serping1, Shb, Shmt2, Sigmar1, Slc10a1, Slc22a1, Slc22a18,
Slc25a10, Slc25a30, Slc46a1, Slc66a2, Slc6a12, Slco2b1, Slpi, Snx3, Socs2, Sod1, Srrm2, Ssx2ip, Stac3, Stard10, Stmp1, Stt3b, SULT1C1, Sult1e1, Tln1, Tmbim6, Tmem14c, Tmem150a, Tmem176a, Tnfsf12, Tob2,
Tprg1l, Tpt1, Tram1, Trap1, Tsc22d1, Tspan12, Tubb4b, Txnip, Ubqln1, Ugp2, Urah, Use1, Usp38, Vtn, Wbp1l, Wbp2, Wfdc2, Xylb, Zfp36, Zfp36l1, Zfyve21, Znrf1

Gene set: Interleukin 6-0.125 mg/kg in RSA/Saline-Rat-Liver-1d
